Organism: Homo sapiens
Source: ChEA3 benchmark signatures
Content: genes that go down after a single transcription factor is knocked out, knocked down or overexpressed (GEO study)

Genes (310):
ABCA1, ABL2, ACKR4, ACSL4, ADAM10, ADAM9, ADAMTS1, ADAMTS5, ADH5, AHNAK2, AHR, AKR1C1, ALDH1A3, AMMECR1, ANKRD28, ANO6, ANTXR1, ANXA1, ANXA2, ANXA5, APLP2, APP, ARHGAP18, ARHGAP29, ARL6IP1,
ARRDC3, ASPH, ATL3, ATP6V1A, ATP8B1, AXL, B2M, BASP1, BCLAF1, BNIP3L, BZW1, C1R, C1S, CALU, CAPZA1, CAV1, CAV2, CCBE1, CCN1, CCND1, CCNG1, CD109, CD164, CD44, CD59,
CD63, CDKN1A, CDV3, CEMIP, CFB, CFH, CHRM2, CMPK1, COL1A2, COL3A1, COL5A2, COL6A1, COL6A2, COL8A1, CORO1C, CRIM1, CSDE1, CSNK1A1, CTSA, CTSB, CTSC, CTSD, CTSK, CTSL, CUL4B,
CXCL12, CXCL8, CYBRD1, CYP1B1, CYTH3, DCN, DDX17, DKK1, DKK3, DPYSL2, DSEL, DST, DSTYK, EEF1A1, EEF2, EGFR, EIF1AX, EIF2S3, EIF4A2, EIF4B, ELL2, ENPP2, ERBIN, ETS1, EXT1,
FAP, FBLN2, FBN1, FBN2, FBXO32, FGF7, FKBP10, FN1, FNIP1, FRMD6, FSTL1, FTH1, FTL, G3BP1, GABARAPL1, GALNT18, GALNT5, GBE1, GJA1, GNAS, GNG11, GNS, GOLGB1, GPNMB, GRN,
GTF2IP4, HAS2, HECTD1, HERC4, HEXB, HIF1A, HLA-A, HLA-B, HLA-C, HLA-E, HMOX1, HNRNPA1, HSPA9, HTRA1, ID2, IFI6, IFIT3, IFITM1, IGF2R, IGFBP3, IGFBP6, INSIG1, IPO7, ITGB1, ITGB8,
ITGBL1, ITPRID2, JAK1, KANK1, KCNK2, KDSR, KIF13A, KTN1, LAMC1, LAMP1, LAMP2, LAPTM4A, LY6E, LYPLA1, MAN2A1, MARCKS, MASP1, MATR3, MCFD2, MCL1, MDM2, METTL9, MME, MMP1, MMP2,
MMP3, MOB1A, MOXD1, MT1E, MT2A, NABP1, NAP1L1, NBPF19, NBR1, NCEH1, NCOA4, NECTIN3, NR1D2, NR3C1, NREP, NRP1, NT5E, NUCKS1, NUDT4, OAS3, OPTN, OS9, OSTC, P4HA1, PALM2AKAP2,
PAPPA, PARP14, PHACTR2, PHLDA1, PIK3R1, PLIN2, PLK2, PLPP3, POLR1G, PPP1R3C, PRRX1, PSG4, PSG5, QKI, QSOX1, RAB1A, RAB3B, RAP2A, RASSF8, RBM39, RCAN1, RECK, REEP3, REV3L, RGMB,
RND3, RNF213, RO60, ROCK2, RPL13A, RPL19, RPL3, RPL41, RPLP0, RPS11, RPS19, RPS6, RRAS2, RTN4, S100A10, SAMD4A, SAMD9, SASH1, SEC23A, SEMA3A, SEMA3C, SEMA5A, SERF2, SERINC1, SERINC3,
SERPINB2, SERPINE2, SF3B1, SFXN1, SGK1, SH3D19, SLC2A3, SLC4A7, SLC8A1, SLFN5, SLIT2, SNX3, SNX6, SNX9, SOD2, SPAG9, SPARC, SQSTM1, STAT1, STAT2, STC2, STOM, SUB1, SULF1, SWAP70,
SYNE1, SYNJ2, TENT5A, TFPI, TGFBI, TGFBR3, TGOLN2, THBS2, TIMP1, TIPARP, TM9SF2, TMBIM6, TMED10, TMEM43, TMEM47, TMEM59, TMTC3, TNFRSF10B, TOR1AIP2, TPR, TPT1, TSC22D1, TWIST2, TXNIP, TXNRD1,
UBASH3B, UBC, UBE2H, UGDH, VIM, VMP1, XIAP, YBX3, ZBTB38, ZNFX1

Experiment: ATF3 SIRNA HDF HUMAN GSE81405 RNASEQ DOWN
